# Foxo-Dependent Checkpoint Restricts Damaged GSE159826 1

Organism: Homo sapiens
Source: Enrichr library RNAseq Automatic GEO Signatures Human
Set type: genes differentially expressed between conditions of a GEO RNA-seq study

Up-regulated or higher (250):
KITLG, ZNF395, RUSC1, PEG10, PARP1, SERTAD4, PCDH9, ITPKA, SOX13, MEST, MCM4, HSPA4L, ADAMTS1, FAM111A, RRM1, LRATD2, HAS3, MCC, PRKACB, APOL6, ZKSCAN2, DNAJC21, DNAJC9, KLHL23, CCNE2,
MCM2, MSH2, C6orf132, EIF3CL, IFIT3, WDCP, ZC3HAV1, VASH1, PEDS1-UBE2V1, USP53, VSIG10, RAB11FIP1, PPM1K, CDC7, ATAD2, CDKN1A, ZDHHC14, CDC45, TES, GATA6, E2F7, MAB21L1, CDC6, RP11-82H13.2, SUSD6,
PRAG1, EDN1, AKAP9, DHFRP1, PDE4DIP, CD274, SCD5, EFR3B, EED, MCM10, TIMELESS, CHAF1B, CIITA, GPATCH11, GGCT, DCLRE1B, PDP1, IFIT2, SLC12A6, C8orf44-SGK3, HELLS, SKP2, TUFT1, PARP2, DIO2,
PYGO1, EFCAB7, UBR7, TGFBR3, GLRB, DMXL2, FIGNL1, ZMAT3, FGD4, ZNF530, POLA2, LDLRAP1, DSN1, KLHL42, CSRP2, RDH10, KANK2, RBL1, RP11-96O20.4, BRCA1, EXO1, TENT5A, FANCA, TNFAIP3, ICMT,
ABCB10, TCF19, BRI3BP, GPRC5A, LMBRD2, PRPS2, CCNE1, RECQL4, DASS-161H22.6, TMCC3, DSCC1, RBBP8, STRIP2, FAM120C, ATAD5, RAD1, PMS1, BTG2, ASF1B, DNA2, GOLGA8N, INTS7, PPP1R3C, GXYLT1, CDRT4,
GFOD1, PCNA, ZNF445, DKK1, TOR3A, GSR, ZNF365, ISCA1P1, SMYD4, MAP1A, PASK, RP13-1032I1.10, KLF2, TOP3A, PLEKHA1, CDCA7L, DONSON, FAM111B, NREP, MAP3K2, ARID5B, CASP7, KIAA0513, EEF2K, UTP25,
TMOD2, GINS1, GPRASP2, FZD4, PGAP4, SLITRK5, ORC1, EIF4EBP2, FAM161A, ENO2, SLC9A1, POLA1, IRF1, CAND2, SLC5A3, OSBPL11, TMED8, RNF144B, CENATAC, RP4-576H24.4, LNPEP, CPLANE1, DIPK2A, ANKRD26, LURAP1L,
CTD-2132N18.3, AS3MT, CCN1, TNFSF9, NAB1, ACACB, LBH, KCTD4, ERCC6, RRM2, STK38L, PRIM1, CCN2, CSRNP3, MOB3C, IFI44, ANKHD1, PRRX1, MAP9, SYNM, SLF2, CHD2, TMEM97, BMF, NIPA1,
NABP1, PHTF1, TRIM2, CCDC15, CCND3, MINDY2, ESCO2, WDHD1, CLCC1, KCTD12, AC023283.1, FEN1, ABCA1, VDR, GCLC, POLD3, FAM217B, PARP14, ARRDC3, RAB27B, AKAP5, RHOB, ANKRD33B, PLSCR4, LZTS1,
FANCI, CLSPN, SLC30A1, SLC30A4, EIF2AK2, BLM, GADD45A, CPOX, HSPB8, MDM2, ZNF280C, ERRFI1, KLF5, JAG1, ANKRD1, PTPN22, WDR76, ITGB8, CTPS1, PAG1, TLR4, DTX3L, LSM2, FST, EDNRA

Down-regulated or lower (250):
AC008522.1, ADGRE5, AFG2A, AL513122.2, ALPK1, ANKRD11, ANLN, AP003419.11, ARHGAP11A, ARHGAP11B, ARHGAP19, ARL6IP1, ASNS, ASPM, ATF7IP, ATL2, ATP6V1B2, ATP8B3, AURKA, BEND7, BIRC5, BLOC1S5-TXNDC5, BORA, BORCS7-ASMT, BRD8,
BTBD3, BUB1, BUB1B, BUB3, CALM2, CCBE1, CCDC85B, CCDC85C, CCNA2, CCNB1, CCNB2, CCNF, CDC20, CDC25B, CDC25C, CDC27, CDCA2, CDCA3, CDCA8, CDK1, CDK19, CDKN2C, CDKN2D, CDKN3, CDYL,
CENPA, CENPE, CENPF, CEP192, CEP55, CEP70, CIP2A, CIT, CKAP2, CKAP5, CKS1BP3, CKS2, CNTRL, COL11A1, COP1, CREB3L2, DBF4, DBF4B, DCAF7, DENND5A, DEPDC1, DEPDC1B, DIAPH3, DIXDC1, DLGAP5,
DZIP3, ECT2, ESPL1, EZH2, FAM110A, FBXL7, FER, FHOD3, FMNL1, FOSL1, FXR1, FZR1, G2E3, GAB2, GAS2L3, GOT1, GPSM2, GTSE1, HJURP, HMG20B, HMGB2, HMGB3, HMMR, HSD17B11, HSPA12A,
INCENP, INO80B-WBP1, INPP5A, IQGAP3, ITGB1P1, JADE2, JARID2, JPT1, KDM4B, KHDRBS3, KIAA0586, KIF11, KIF14, KIF18A, KIF18B, KIF20A, KIF20B, KIF22, KIF23, KIF2C, KIF4A, KIFC1, KMT5A, KNL1, KNSTRN,
KPNA2, LCORL, LDLR, LMNB1, LMO4, LOC102724560, MAGI1, MAP4K4, MAT2A, MCTP1, MED13L, MIS18BP1, MKI67, MTCL2, MTMR6, MTRNR2L1, MTRNR2L12, MTRNR2L6, MYEF2, MZT1, NAV2, NCAPD2, NCAPG, NCEH1, NDC80,
NDE1, NEDD4L, NEK2, NEURL1B, NMU, NUF2, NUP98, NUSAP1, ODF2, PAK4, PAN3, PARD3, PARPBP, PBX3, PHF19, PHF23, PIF1, PILRB, PIM1, PIM3, PIMREG, PLEKHB2, PLIN3, PLK1, PPRC1,
PRC1, PRKAG2, PRR11, PSRC1, PTGR3, PTPRJ, PTTG1, PTTG1IP, RAB4B-EGLN2, RACGAP1, RAD21, RANGAP1, RASA1, RBM24, REEP4, RFWD3, RNF26, RNF4, RP11-1212A22.4, RP11-552F3.12, RP11-651P23.4, RP5-850E9.3, RPS6KC1, RUMY2, SACK1D,
SAPCD2, SCLT1, SEC24B, SGO2, SLC4A8, SMS, SMTN, SNX29, SPAG5, SPRED3, SPTBN1, SRGAP2, SS18, STARD8, SUN2, SURF4, TACC3, TBC1D3L, TCF4, TDP1, TIPE1, TMEFF2, TMEM71, TMUB2, TOP2A,
TPX2, TRIM59, TRIM6, TRIM69, TRIO, TRMU, TROAP, TTK, TUBA1C, TUBB4B, UBALD2, UBE2C, UBE2S, UBE2SP2, UBR4, USP13, UTRN, VANGL1, VASP, VPS13B, WEE1, XYLT1, ZBTB2, ZFTA, ZNF407

Study: GSE159826
